Organism: Homo sapiens
Source: Enrichr library HDSigDB Human 2021
Set type: gene signatures collected for Huntington's disease research
Resource: https://www.hdinhd.org/

Genes (1447):
OSR1, SPTLC2, GOLIM4, KIF5C, CCND1, SLC41A3, SLC18B1, EHBP1, FUT8, NDE1, RGS4, BASP1, DIO3, VANGL1, RAP1A, MSMO1, FZD2, SFRP1, NMD3, POP5, MTHFS, LRP10, REV3L, MDFI, MIR214,
MAFB, NID1, MIR218-2, HOXC6, ADAM32, CTSA, LITAF, NRIP3, DAB2, SAMD3, ENDOD1, PDE5A, ITGAV, ARHGAP42, LTBR, HOXB9, SLC24A1, FBXO17, TNFAIP8, MBOAT1, PDIA5, LYPD6B, HOXA7, NIPAL2, GUCY1A1,
PLCG1, NKX3-2, TMC7, EMCN, TNFRSF10D, CIBAR1, SLC40A1, CNPY3, CLIC5, SH3BP1, ADORA2A, LRP1B, ACVRL1, GPAT3, PBK, SLC30A8, SNX14, FHOD1, LIN28A, KRTAP19-1, KRTAP11-1, TJP2, VXN, SCUBE3, AMY1A,
NR2F2, MAML2, KITLG, PLIN2, CDKN2B, TGFBI, SERPINE2, ITIH5, GJB2, FHL1, CACNA1C, C1RL, HOXA1, TRAF3IP2, FIGNL2, TLE2, SEMA3E, XYLT1, RPS6KA6, HSPB6, TNFRSF10A, CTSO, EPHB6, OAF, SUOX,
PDE7B, CTSD, GRAMD1C, PPP3CC, KLRC4-KLRK1, NUMB, PIK3CG, PTP4A3, LGALSL, RBPMS2, PDE4B, CASTOR1, HAS2, AFF1, KLKB1, GSTT1, TSPYL5, SLC22A16, GGT1, FBXL4, LSM6, KLHL8, ZC3H12C, SP110, TOX,
FRZB, ATXN1, STARD8, CEACAM7, CD93, ITPRID2, PLCB2, ACSS3, PTPN13, FREM1, ADAMTS2, SLC35A1, AHR, GRAP, AHNAK, FNIP2, LDLR, SP100, DENND2B, CILP, SLCO4C1, WASHC2C, SLC26A6, MIR199A2, DNPH1,
NUDT7, HOXA6, CLEC12A, CYP1B1, ACY1, ZBTB46, CLEC12B, NTM, ID3, COL4A5, PELI2, JARID2, CASP8, ESD, LEPROT, ADGRF5, STING1, IFFO2, SOCS1, MIR196A1, ETV6, NDNF, PARP8, NAALAD2, LIN28B,
SDC3, SHOX2, PCDH18, FABP5P3, TMEM254, DCHS1, TOX2, KCTD12, RASSF8, WLS, HOXB2, SMIM14, SMAGP, CCPG1, WIF1, SYDE1, DOCK1, DUSP5, DACH1, AMY1B, C1QTNF7, SWAP70, ORAI2, AXL, CASP6,
TNS3, PAM, VAT1L, MT1X, MYB, SHROOM4, PDE8A, PSG9, CPPED1, UAP1, RIPK1, TGFBR2, GRPR, PAQR7, EDARADD, GALNT5, CABCOCO1, HOXB5, LCORL, KCNE4, HACE1, MAP1B, SULT1C4, PRXL2A, HERC6,
CFAP299, PREX2, C8orf44-SGK3, MED12L, FGFR2, ZNF532, ST3GAL6, MAPKAPK3, SLC39A8, ADGRA2, MICA, SLC2A14, ROR1, MICB, MIA, OCA2, SOHLH2, SARS1, CHSY3, AMT, GLB1, SORT1, SPRY4, HSPA2, RAB23,
GRIA4, EFNB3, GABARAPL3, SLCO2A1, TRIM34, ABCB1, HOXC5, OR2A4, FABP5, SULF1, SLC3A2, ADAMTS1, ANKMY2, CCDC68, KCTD7, KCTD14, FBXO24, SEMA4B, PITPNC1, SLC16A1, NOSTRIN, HGF, DDX3Y, CD46, INPP4A,
RSU1, PUDP, NSG1, LBH, NR1H3, MBD5, GABARAPL1, PLEKHG3, ACSBG1, ITGA5, AP1S1, DUSP7, FMNL2, KRTAP7-1, RNASE1, NAP1L2, ERO1B, ADCY4, ROR2, MIS18BP1, RGL1, FGD6, OR51E1, RYBP, TMEM63A,
ROCK2, ZFYVE9, ANGPT2, DACT1, ALDOC, TNFRSF1A, NRP1, GLA, FOXD1, KLF13, C9, RERE, ELOVL4, CISD1, HOXB8, FGD5, PIEZO1, CA14, OSTF1, MINK1, KRTAP8-1, LY6E, SMYD2, RNFT1, TIAM2,
PLD1, TLR2, CGNL1, TRPA1, NID2, RASGEF1B, LRMDA, TSPAN11, DUSP4, SLC1A1, RNF19A, ZFP36L2, NKX2-3, GPR4, EPHB2, SEMA3F, CCL28, TMX4, ELK3, EPS15, H2AJ, TOM1L1, TIAM1, PMP22, MPZL1,
CYTL1, IL27RA, TTC38, RHOU, KLRK1, KCTD21, ADGRD1, CLEC11A, NANS, SORL1, KLRC2, TAP2, CALHM5, CCDC169-SOHLH2, GOLM1, GJA1, PSG6, CDH3, DOCK5, CMKLR1, PIK3R3, GGT5, DLGAP1, CD248, SULT1C3,
ADAMTSL1, TMOD3, NEMP2, PPIP5K1, SDAD1, ID2, DLX1, TMEM200A, PCDH11X, DPYSL2, PER3, ABCC1, ETS2, NEO1, SYT15B, CPA6, NRSN2, TMBIM6, NPY1R, BMERB1, SEPTIN9, NPW, HGSNAT, ZNF827, KCTD15,
PTCHD4, OLFM3, MSN, LAPTM5, KAT6B, HEPH, RCAN3, KCNMB4, RAMP2, KIAA0825, USP24, PRMT8, JHY, BMP2, CHIC1, NFATC2, RANBP3L, HNMT, LRRTM4, BST2, ALDH2, DGKH, DUSP16, UBASH3B, ELOVL3,
RWDD2B, RAB3C, CRYBG3, PABIR1, HOXA4, STRA6, PCDH20, FAR2, PARD6G, GLIPR1, LGR4, WFIKKN1, FXN, ACP2, HOXC9, GSTK1, CPED1, TACR1, TMT1A, PDE1C, RTL5, RAC2, SMOX, HOXA3, PSG7,
MGST3, CLEC2D, SLC25A1, APOBEC3D, PON3, ROBO2, WASHC4, LGI2, RAB27B, NPR3, HTR1D, CDCA7L, HSPA1B, DENND11, CTSB, NLGN4X, PIP5K1B, WWP2, IGFBP7, CAMK1G, ABHD12, F3, SCARB1, OPCML, MAP7D3,
HDAC1, BBS4, ABCC4, GLIS3, SULF2, AFDN, STAT4, PDLIM1, PARP14, LCP2, TSKU, NLGN4Y, UBA7, AMY2A, RSPO2, C1S, GBP2, EIF1AX, ZNF562, CHST1, CRISPLD1, PCDH11Y, SKIDA1, PML, SYT15,
DNM1, LARGE1, TRAFD1, HACD4, TKT, GCNT4, ADGRE5, TRPC1, CEACAM21, GPSM3, HAND2, VASH1, SUMF2, CHODL, IFI30, SLC2A13, NQO1, MKNK2, L1TD1, LRP4, PAWR, GAS7, PHLDB2, H3C15, MCTP2,
COMMD8, EPHA6, TRPC3, CDC14A, HMGCR, LUM, RHOB, MMRN1, SPAG17, FBLN1, MMP15, TFAP2B, B3GLCT, PTK2, LRP8, OTULINL, CDKN1B, RHBDD2, EFNB1, CTSZ, MSL3B, CD69, ADIPOR2, STX18, EMID1,
IDH1, KCNMA1, TFAP2C, HMCN1, SLC6A9, CAMK1D, ZNF583, PNRC1, NDST3, SHROOM2, EHD3, PLEKHA2, SPATA13, MYOF, CYTH1, NT5E, ANXA4, POC1B-GALNT4, SEMA5A, SYNGAP1, ENPP1, ZNF235, APOBEC3G, NME4, GDF11,
NUDT5, PCDH10, RFFL, STMN2, PTPRE, NRP2, RB1CC1, CDX2, SNX9, FAM117B, AGA, SGK3, PLPP3, YPEL2, PHF23, GULP1, IL7, HACD3, CLIC1, MTFMT, PSG1, SPECC1L, KAT2B, RPS6KA1, FRG1,
SCARA3, LRRC17, PLBD1, DRAM1, GLMP, CNR1, ADNP2, ATP11C, PTCH2, RPP21, ZFP3, GAP43, SHROOM1, ABCA9, MAEA, SLC16A5, DUSP14, TPST1, GLRX, SLC2A3, LDB2, RALGAPA2, SNX32, GGT3P, CDC42EP4,
AACS, RAB28, CAPN5, PAX9, UTY, CPSF1, CITED2, REC8, IER3IP1, SNAI1, TIMP3, GPR137B, RNF150, EFEMP2, PPP2R5A, MCUB, KIRREL1, DSC3, HPS3, ZDHHC18, ITGA9, ABHD14A, LY75-CD302, WDR41, NMT2,
DLX2, MGLL, TAC3, PLCB1, FZD8, WASHC2A, SLC25A43, NMI, KCTD1, PIK3R1, CEACAM6, A2M, TLR4, TBL1X, BCAS3, ILK, BCAR1, RASL11B, CHRM2, CDH11, ATP13A2, PGAP3, PDE9A, SPIN4, C1GALT1,
CDK19, IGDCC3, APBA2, CARMN, CNPY4, SLC5A3, BCL2, RHOBTB1, RARG, TECR, KLF11, CCNJL, ABCG2, KIAA0040, TRIM21, GPR20, UNC5C, TLE1, FLRT1, NALCN, TRIB2, DYNLT3, GHR, LRRC8C, CLN5,
EMP3, MIR143, IQGAP2, ITPR2, USP9Y, IFITM2, OR2A7, YAP1, ADGRL1, M6PR, FZD6, RXRA, CD1D, SENP7, TMEM256, HEG1, NPAS1, SLC27A3, MBNL3, RASSF2, MEIS1, CEACAM5, CD81, MAPRE2, EPS8,
CLDN11, CPEB2, HEBP1, OSMR, TPMT, MRC2, HTR2A, MYO9B, LPCAT3, CAPRIN2, MIPOL1, ARL14EP, JPT2, POU6F2, SOX5, HOXC8, PGM2, ALG1, GRAPL, NANOGP8, SLC66A3, SLC35D1, PLAG1, EPHX1, ADD3,
MYO1D, EPHX4, BBS7, MIR221, HOXC10, ABHD3, CNN2, FNBP1, NICN1, CRABP2, FIBIN, APOD, SYNM, CYP2R1, FAM219B, CER1, GREB1, SIK3, SLC25A12, SLC1A5, PCYOX1, SLC25A15, GPCPD1, CPXM1, SKAP2,
IMPG2, CEP120, CAPS2, BTBD3, SNAP23, CNMD, ZBTB38, HTRA1, LTBP1, PPFIA2, CD48, CSF1, INPP5A, UNC5B, UBXN10, TMEM87B, CNTNAP1, TMEM26, ERO1A, WHRN, APOBEC3F, FCHO2, SLC35D2, PYCARD, ITGB5,
ACAP2, GSTO1, CLN8, CTSC, H3C14, SMAD7, GALNT1, ARG2, IL12RB2, FLT1, FLNB, RALB, SSH1, RRAS, PHYHD1, HIC1, LMO4, IL2RB, ELL2, TMEM37, ZC3HAV1, FRMD4A, KRT8, PDE1A, TTC39C,
GAB1, ADAMTS13, MSL3, CLEC1A, ADCY3, TRANK1, TFAP4, PLSCR1, EXOC3L2, PTGES, SNX7, ALG1L2, PTPRK, FGF5, MAGI3, RIMS2, PHF11, GLI1, ACER3, DCPH1, DENND1B, MAP3K11, B3GNT2, IRS2, UBL3,
FKBP5, KCNK2, LRRC8D, PRXL2C, FRMD6, IFITM10, FGFR3, PLCB4, FOXK1, FAM13C, PEAR1, NHSL2, MINDY4, HS3ST5, PKIG, COL1A2, IL6ST, NAV2, NT5DC1, GABRG3, RNF145, ATP9A, OR51E2, GYPC, MAP2K6,
PCOLCE, GNAO1, PLVAP, NANOGP1, PSG3, BAZ2B, IPMK, CAT, AMY1C, SAXO6, IGFBP3, TRIM71, CSPG4, TFB1M, RAB31, IFI44L, ITGA2, GIPC3, STXBP6, RP2, H1-1, SELENOP, HAND1, AKAP12, BMPR1A,
MRPS6, NAMPT, PLCH1, ABCA6, BAALC, ARFGEF1, FBN2, IFITM1, DIAPH1, AIF1, RASGEF1C, ADHFE1, CTHRC1, SCNN1A, PAPSS2, RUBCNL, ZBTB20, SLC9A5, RAB37, AMY2B, PLEKHO2, KDM5D, TYROBP, MMP2, ZNF880,
RAP2A, PRSS23, SESTD1, HMGCS1, CNKSR3, GATA3, SLC13A5, SMAD6, CFHR3, FBN1, APOC1, H6PD, PKN2, CEACAM1, IER3, SRPX2, SLC35B4, LRCH1, MAP3K3, DSC2, CNTN4, SMARCA1, ADAMTS9, ZNF561, SLITRK6,
GALNT4, GGT2P, PLTP, PDGFRA, CD302, RBP1, GRAMD2B, B3GALNT1, OPA3, DGLUCY, CEP44, CDH24, LYN, SATB2, FBXO8, C1QTNF4, PCSK6, ATRNL1, GSTM1, KLRC4, STXBP3, TBL1Y, ITGA8, FAM89A, CDIN1,
CYP4V2, LBHD1, CYBA, PTPRJ, ADAMTS12, SNX25, CD52, RHOF, LASP1, MYO6, HOXC4, ST3GAL1, MT2A, VEGFC, SEMA6D, CDHR3, GNB4, JADE2, DSG2, TENM1, PRDM16, MPP1, ST6GALNAC2, HSD17B11, SLC18A1,
CD55, APOBEC3H, PHF1, DPYSL3, ADRA2A, PTH2R, GEM, IRF6, CDH19, HOXB7, DAB2IP, SETBP1, SEZ6L2, MOB3B, PTH1R, TTLL6, CLDN7, NDUFS4, GMFG, EPAS1, SLC43A2, H3C13, HMCES, APCDD1, TBCB,
GLI2, PCTP, LRRK1, PLXND1, GGTLC1, SNED1, HOXA9, GRB10, VCAM1, TBX3, GLS, PER2, TNFRSF10B, SPRY1, PSAT1, TMEM267, ARHGEF6, FOXF2, SCUBE2, IFITM3, ZBTB9, EGFR, MOB3A, ENPP2, PACS1,
PLXNA3, BICC1, SYT2, RAB27A, NOTCH4, WNT5A, APOBEC3B, ERG, NKRF, PRPS2, SHANK2, TSPAN14, SALL4, HLX, CACNB2, HOXB13, KIF26B, DSE, MAP3K1, ANKRD6, CALM2, ZNF266, STX7, CDH10, DAAM2,
SLCO3A1, ST6GALNAC6, GLCCI1, SLC6A6, TMA16, EMILIN3, LRP6, MTERF1, PDGFRB, MINDY2, IKBKE, HACD1, OSBPL10, PCDH9, LIFR, AKAP5, MIR145, CDKN2A, ABCA5, RBFA, PKP4, PLEKHF2, SHROOM3, TSPAN5, SLC31A1,
DISC1, MAPK3, MOV10, CEP126, THSD7A, AFG2A, LSAMP, SOD1, CASP1, CARD6, LHX8, SLC26A2, SYK, TMEM98, MERTK, RERG, KCNA4, NCOA3, EIF1AY, GDF10, PTGER2, JAK1, NDUFC2-KCTD14, LYRM9, KCNA6,
SBF2, GNA14, EML1, ORAI3, BSG, SUPT3H, ARID5B, FZD1, REXO2, SPRED1, NDUFC2, DYNLT5, CDH13, THNSL2, FURIN, RNF213, BMP7, RNF152, CXCL12, NOL4L, ULBP2, ZNF597, SALL1, TYRO3, CD99,
CRYZ, ZFYVE16, SHFL, BZW2, CEP135, LY75, CALCOCO2, HOXA5, SPON2, TNRC18, TBX2, DOK4, GGTLC3, FRRS1, XAF1, NR2F1, RPP40, ETS1, ANO1, NAAA, SERHL2, TGFB1, SRSF8, CYGB, TFPI,
ARID3A, LPCAT4, TGFB1I1, KCNG1, TEK, PCSK1, RAB34, LINGO1, DYRK2, LYPD6, NPY5R, DIAPH2, TGFA, AAMDC, PSG4, TM4SF1, TLR3, THRB, RBMS1, IKZF4, STK10, EXOC2, CHST3, ULBP3, TNFRSF10C,
RET, TAFA2, DDX60, TGFBR3, PDE10A, CIB2, PIGX, RGS17, KCNA2, AFF2, LEPR, IGFBP4, SNUPN, SNHG16, IQGAP1, DIS3L, IL7R, USP6NL, SNRPD3, MIR10A, SAXO2, SLC7A2, SERHL, APBA1, NANOG,
SPP1, SPATA18, NSDHL, ZNF670, RAPGEF2, STARD4, SCARA5, NPAS2, DRAM2, S1PR3, PRKAR2B, GGTLC2, AGPAT4, SH2B3, KLHL5, MAB21L2, CFHR4, NECTIN3, CHST2, MYBL1, KCNQ5, SMTN, CDH8, DSP, RTN1,
HPGD, GLMN, L1CAM, MIR196A2, ANGPT1, VWDE, CTPS2, SYNPR, PLCXD1, SORD, ARHGDIB, PDIA6, HMGA2, NECAP2, TNFRSF11B, TENM2, CC2D2A, WIPI1, MYLK, OLFML3, ARRB1, RGL2, LYSMD1, SHH, ALCAM,
AMD1, HSPA1A, CTSV, ACTN1, CLCN7, LPL, HOXB6, PSG8, PRCP, PDK4, FAM149A, INKA1, LRRC32, MTFR1, DDIT4L, SLC4A7, SLC35B3, CCDC169, MYH10, WDFY1, SIPA1L2, FCGR2A, GPC4, NCOA2, RLN3,
TAC1, CLMP, ENG, PLAT, HOXB4, HOXB3, CEP83, PLXNC1, INTS3, EPHA4, ITGBL1, LPAR6, LMO7, TLN1, NOM1, TJP1, TRIM6, WARS1, MYH9, ARL15, LIPA, HOXC11, PTGER4, TBXA2R, SELENOM,
ECE1, GSTM5, PJA1, GNA12, MEGF9, RAI1, MMP11, GABRG2, AMOTL1, MAPK10, VPS11, GJB6, IRAG1, DCBLD1, EPHA3, CD4, RPS4X, ULBP1, CTTNBP2, SAT1, DNAAF11, RBPMS, HCST, PIEZO2, CCDC80,
CLMN, RAPH1, ARAP3, HVCN1, ATP10D, ADGRE2, SLC7A11, EDNRA, ABRAXAS1, AFF3, SP140L, TRPV2, STOM, LGALS8, CYP7B1, FHL2, ARAP1, TMEM164, FLRT2, GNPTAB, TMEM204, ID1, DPP4, CPS1, LCP1,
TCF21, TMEM242, HES1, PCDH17, SERPINB6, PDE3B, PLPPR5, SLC22A15, ERMP1, IL1R1, SERPINB8, CMTM6, RILPL2, PTCH1, SLC25A24, ELOVL1, CPQ, PAQR8, GBP3, CFLAR, TNS1, STAT6, MTCL1, HTRA3, LGALS3BP,
IL1RAPL2, ERAP1, OXR1, CDKL5, CPNE2, POFUT3, COPS6, ICA1L, PIGZ, LRRC34, ITGA6, GPR63, PRTG, FOXF1, LAMC3, PIP5K1C, ARHGEF28, SP140, COLEC10, EPHA7, ANKH, TMEM100, KLRC1, MAN1A1, RSPO3,
ATP1B3, MANBA, USP40, MINDY3, HHIP, BAIAP3, TSPAN6, CTSL, GBP1, CDIPT, DUSP10, ACAT2, PDZD2, AFAP1L2, ARHGEF17, LPCAT2, RUNX2, PDE8B, EML3, B4GALT6, STXBP5, PTEN

Gene set: Genes Up-Regulated In Expression In NSCs Lines HD180i.5 And HD60i.4 From HD Patients GSE37517
Study: GSE37517
